Gene list: Imiquimod (hydrochloride)_NCI-H596
Species: Homo sapiens
Database: Harmonizome dataset Tahoe Therapeutics Tahoe 100M Perturbation Atlas
Description: Imiquimod (hydrochloride) perturbation in NCI-H596 cell line (Tahoe Therapeutics)
Set type: drug perturbation
Association: gene-drug perturbation associations by differential expression of gene following drug perturbation
Measurement: gene expression by RNA-seq

Increased expression (44):
HSP90B1, KDELR2, ZC3H3, SEMA3A, HSPA5, HSP90AB1, SYT1, RBM39, SLC5A3, RUNX1, NAMPT, GAPDH, DST, GBE1, AKAP12, DCBLD2, DSCAM, PDGFA, SLC2A3, ARHGAP26, RAP1B, FN1, RPS6KA3, NFAT5, IGF2BP3,
RORA, NDRG1, YWHAE, NRG1, USP34, GPR75-ASB3, SERPINE1, BCL2L1, HNRNPU, ASPH, HSP90AA1, ERO1A, PTMA, FNDC3B, NKD1, PPFIBP1, P4HB, PABPC1, TRIO

Decreased expression (45):
PDE4D, MACF1, RPS16, PDE10A, SNX9, PDE3A, CARD16, ZBTB20, NALF1, LMO7, RPLP2, TMSB10, LIMS1, JMJD1C, DPP10, WSB1, CDC42BPA, RABGEF1, BIRC6, SMYD3, PSD3, RPLP1, COL6A3, TCF7L2, MMAB,
NIPBL, MYOF, STAG2, INHBA, PITPNC1, MAML2, VIM, RPS6, MAML3, CD44, RBM25, EFNA5, ITGA6, SAMD4A, ROBO2, RPS8, EEF2, NAV2, CDH13, ANKRD11
